Silenced gene: SLC25A4
Species: Homo sapiens
Database: CM4AI KOLF21J CRISPRi Gene Perturbation Atlas, Harmonizome

Up-regulated genes (228):
SPATA31H1, C1orf105, TPTE, MCC, KCNA6, TRIM59, GNLY, EXOC3L1, ADRB3, MIDN, KBTBD11, SLC22A25, IL12RB1, URAD, RETNLB, PLAAT4, KRTAP12-1, IZUMO3, CATSPERH, DRD1, TRIM10, NUDC, BTNL3, PAX1, ABCA8,
PTBP3, RBFOX2, HAMP, RASGRF1, CETN2, FAM241A, ACVRL1, PARP3, TCP11, ALOX15B, OR9Q1, IL21R, ACCSL, CT55, CD3D, MYL4, OR4N2, SDR9C7, HKDC1, PNMA6F, KCNV1, CCL5, LRRC74A, PMP2, NMRK1,
COL9A2, NUP37, SLC17A8, SDHD, VAV1, PAX3, HES7, FITM1, AMER2, AIPL1, NRAP, CLCF1, FAM209B, DCSTAMP, ALX1, NFATC1, SLC22A16, GCNT3, NR1I3, LRRC56, ZNF726, FGF10, MRLN, RBBP8NL, TEKT2,
ITGAD, ASB9, CENPM, GARIN6, RS1, ULBP1, RSPO1, ZNF570, KCNA2, FNDC7, KCNA1, C9orf152, ANKRD62, ATG12, MYO1A, APOD, RADIL, VXN, TEDDM1, DDX27, ZNF343, MEX3C, SOST, ATP6V1B1, NXPE1,
REM1, NRGN, LRRC57, DRC1, BNIP5, RXRA, KDM3A, RAD9A, NPIPA8, IFITM5, BIRC3, PENK, TDRD9, KLHL25, MAP3K1, FCMR, COL19A1, FOXE3, FGF21, AMER3, OR2B11, FAM186A, KLF2, ICAM4, HMGN4,
PSMD9, PTPRQ, CSH2, DERA, CDH19, MYBPC1, EN1, CD80, LRRC38, THPO, PKHD1L1, LOXL4, SBSN, HACL1, CCN4, GATA4, CABCOCO1, SMLR1, WFDC5, FOXN4, LECT2, NOTUM, PCDHGB3, BMP5, PAX9,
ARL13A, MDP1, CXCL16, SUPT20HL1, CTSE, H3-7, NACA2, LYZ, UTS2B, LPL, SLC6A17, AKAP1, ERVW-1, RUBCNL, FGF6, TOX, C19orf67, C8orf74, REN, FCGR2B, S100B, ME1, ODF1, ASPDH, ASCL2,
ABCA12, RNF146, UPK3A, DOK2, GPR61, SUZ12, GUF1, SLC6A3, ATOH7, DSG1, PITPNM1, GPC4, OR2L2, OR6F1, DBX2, TES, ASB4, RPL22L1, PNRC2, TRIM77, FIMP1, PCDHB11, SLC23A3, TMEM212, CD34,
C17orf78, ADCK5, PTGFR, SPINT4, UQCR11, TXNDC15, PDYN, EPO, TNFRSF14, H2BW2, IRX1, PATE2, PMCH, PRDM6, SAMD5, GPR26, PPP1R13L, SLC30A8, SLC25A31, SCT, ANOS1, MDH2, NT5C3A, TRIM7, BST1,
TCHH, UROC1, NOL8
